Organism: Homo sapiens
Source: Enrichr library LINCS L1000 Chem Pert
Set type: genes differentially expressed after treatment with a drug or compound
Resource: https://clue.io/

Up-regulated or higher (9):
- CTNNAL1 (catenin alpha like 1)
- EBLN2 (endogenous Bornavirus like nucleoprotein 2)
- ERLIN1 (ER lipid raft associated 1)
- ICAM3 (intercellular adhesion molecule 3)
- NR0B1 (nuclear receptor subfamily 0 group B member 1)
- NR0B2 (nuclear receptor subfamily 0 group B member 2)
- PHGDH (phosphoglycerate dehydrogenase)
- PTK2B (protein tyrosine kinase 2 beta)
- SH3BP5 (SH3 domain binding protein 5)

Down-regulated or lower (11):
ADRA1A, ARHGAP32, ARHGAP33, AURKA, EIF5A, HBB, IL16, IL22RA1, MTCL1, NAV2, TP53BP1

Gene set: CPC006 HT29 6H-BRD-K92301463-10.0
